Gene list: LJP008 A549 24H-GSK-1070916-0.04
Species: Homo sapiens
Database: Enrichr library LINCS L1000 Chem Pert
Set type: genes differentially expressed after treatment with a drug or compound
Resource: https://clue.io/

Up-regulated or higher (23):
CDKN1A CLU CXADR CYFIP2 DDB2 EGFR EHD3 EIF5A FDXR GADD45A KCNMA1 LXN MME RETREG1 RPS27L SESN1 SLC1A1 TMT1A TNFRSF10B TNIP1 TP53I3 TRIM22 ZMAT3

Down-regulated or lower (8):
COL6A2 GALNT3 GZMB HOPX LYN MEIS1 SERPINE2 TPM4
